PIK3CA.PIK3CG LJP002 BT20 24H:BRD-K42191735-001-01-2:10
Homo sapiens, KEA3, L1000FWD kinase drug targets library

Content: genes that change under drugs that target the kinase (L1000)

Genes (480):
A2M, ACOT7, ACSF2, ACSL4, ACTA2, ACVR1B, ADA, ADAM8, ADAMTS1, ADD3, ADGRG6, ADO, AGAP1, AHNAK, AKAP12, AKR1B10, AKR1C1, AKR1C2, AKR1C3, AKR7A3, ALG8, AMD1, AMMECR1, ANXA4, APEX1,
APLP2, APOC1, APOLD1, ARHGEF3, ARL14, ARL6IP1, ASNS, ASRGL1, ATP6AP2, AZGP1, BCAT1, BCL3, BHLHE40, BHLHE41, BIRC2, BPHL, BTG1, BTG2, C1GALT1, C3, C4BPA, CA2, CAB39, CACNA2D2, CADM1,
CALD1, CALR, CALU, CASP7, CAV1, CCN2, CCND2, CCNG2, CCR7, CD151, CD177, CD320, CD44, CD46, CD47, CD52, CD93, CD99, CDC25A, CDC42EP3, CDC50B, CDH5, CDK4, CDKN1B, CEP57,
CEP68, CHI3L1, CHORDC1, CHP1, CLASRP, CLCN3, CLDN10, CLDN3, CLEC11A, CLIC4, CMTM6, COL3A1, CP, CPD, CRABP2, CREB3L2, CREBL2, CSK, CST1, CST3, CSTA, CTNNAL1, CTSA, CTSB, CXADR,
CXCL13, CXCL5, CYB561, CYBA, CYBRD1, CYC1, CYP1B1, CYTH1, DDX10, DDX39A, DDX3X, DEFA5, DHCR7, DHRS2, DKC1, DKK1, DLD, DNAJA1, DNAJC6, DNTT, DUSP5, EBP, ECM1, EEF1E1, EGR2,
EHF, EIF1, EIF2B3, EIF4A1, ELF1, ELOVL6, ENO1, ENTPD1, EPAS1, EPCAM, EPM2AIP1, EPN2, ERLIN2, ESD, EXOSC4, EZH2, F2RL1, FABP1, FADS1, FAM30A, FASN, FEN1, FGF9, FGFR3, FHL2,
FHOD3, FKBP11, FN1, FNDC3A, FOCAD, FOLR1, FOXN3, FOXO4, FRAT2, FTSJ1, FXYD3, FZD6, FZD7, GABARAPL2, GADD45B, GALNT14, GALNT2, GALNT6, GALNT7, GARS1, GATA3, GLS, GM2A, GMDS, GNS,
GOLM1, GPC3, GPR137B, GRAMD1C, GRP, GRWD1, GSAP, GSN, GSTP1, GUSB, GZMB, H2BC4, H3C10, HAMP, HEBP1, HECA, HIP1R, HLA-DPA1, HLA-E, HMGCS1, HNMT, HSP90AB1, HSPA2, HSPA8, HSPB8,
HSPD1, HSPH1, HYOU1, IARS1, IARS2, ID1, IDH3A, IER3, IER5, IFI16, IFI44, IFI44L, IFIT1, IGFBP4, IGFBP5, IGFBP7, IGHD, IGKV4-1, IGLJ3, IL18, IL6, IL6ST, INHBB, IPO4, IRS2,
ISG15, ITGB4, ITGB6, JAG1, KCNN2, KDELR2, KDELR3, KDM3A, KIF13B, KIF20A, KLF4, KLHL24, KLK11, KLK3, KLRB1, KPNA2, KRT19, L1CAM, LAMB3, LAMP1, LDOC1, LEF1, LGR5, LMNA, LMOD1,
LPP, LRP10, LSM4, LSP1, LXN, MAFB, MAFF, MAGEA3, MAGEA6, MAN1A1, MAOA, MAOB, MAP1A, MAP1B, MAP7D1, MARCKS, MARCKSL1, MBOAT7, MCAM, MCL1, MCTS1, ME1, METTL3, MEX3D, MICALL1,
MMP12, MN1, MRPL12, MRPL48, MRPS31, MSMB, MT1E, MT1G, MT1H, MTSS1, MYH11, MYH9, MYO1D, NBL1, NEAT1, NLRP2, NME1, NOS3, NPDC1, NPM1, NPY1R, NQO2, NR4A3, NRG1, NSF,
NT5E, NUSAP1, ODC1, OGFOD1, OLFM1, OPTN, OXA1L, PA2G4, PACSIN2, PAGE4, PAPSS2, PARP2, PBX3, PDE4DIP, PDGFRL, PDIA3, PDK4, PDLIM5, PEG10, PENK, PERP, PINK1, PKM, PLAGL1, PLCL1,
PLK1, PLK2, PLN, PLPP1, PLVAP, PLXNC1, PMM2, PNMA1, PNP, POSTN, PPP2R1B, PRDX2, PROM1, PSMB10, PTK2, PTP4A1, PTPRO, PUM3, PUS7, PXDN, PYCR1, QPCT, QPRT, RAD1, RAD23B,
RAD51C, RALBP1, RALGDS, RAMP1, RAN, RBL2, RBM3, RBM34, RELB, RGL2, RGS1, RGS13, RGS5, RHOBTB3, RNF103, RNF128, RNF19B, RPL10, RPL37A, RPP40, RUNX1, S100A6, S100P, SAP18, SASH1,
SAT1, SCD, SCFD1, SCGB1D2, SCGB2A1, SCGB2A2, SCNN1A, SDF2L1, SEC13, SEC14L2, SEC22B, SEC24D, SEL1L3, SELENOW, SEPTIN8, SERINC1, SERPINA1, SERPINB1, SFN, SFRP1, SH3BGRL, SH3BP4, SIDT2, SINHCAF, SKIC8,
SKP2, SLC11A2, SLC14A1, SLC27A3, SLC39A8, SLC43A3, SMAD1, SMPDL3A, SNAP25, SNRK, SNRPA1, SNRPF, SNX10, SORD, SOX4, SPINT1, SPOCK1, SPRY1, SRI, SRP19, SRPRB, SRPX, SRSF3, SRSF7, SRSF8,
SSR1, STON1, STX1A, STX8, STXBP2, SUMO3, SUN2, SWAP70, SYT1, TACC2, TACSTD2, TAPBP, TARS1, TBC1D31, TFAP2B, TGFBR2, TGM2, THBD, THBS1, TIE1, TIMM17A, TIMP3, TLE2, TM4SF1, TM4SF4,
TM9SF3, TMEM126B, TMEM214, TMEM59, TNFAIP6, TNIP1, TNKS2, TNS3, TOB1, TPBG, TRIB3, TRIM14, TSPAN4, TUBB2A, TUBB6, TXNIP, UBE3B, UCHL3, ULK2, USP1, USP25, UST, VCL, VPS26A, VTCN1,
WEE1, WFDC1, WWTR1, XPOT, YIF1A
